# Aceclofenac

Organism: Homo sapiens
Source: Enrichr library LINCS L1000 Chem Pert Consensus Sigs
Set type: genes differentially expressed after treatment with a drug or compound
Resource: https://maayanlab.cloud/sigcom-lincs/#/Download

Up-regulated or higher (250):
PPP2R3C, RARRES2, CDS1, RARRES1, SH3BGRL3, STEAP3, AHSG, RETREG1, NPTX2, PPA1, STK17A, PSMC3, SCARB1, FTH1, TXNIP, CEACAM5, DEPTOR, ENPP2, APOBEC3B, CYBA, GSTO1, CTSZ, OIP5, CHI3L1, FGA,
DNAJB14, CST3, EIF5A, AFP, LGALS2, MAFB, TAGLN2, RSL24D1, TALDO1, ADI1, NEFH, CDK1, ODC1, TIAM1, CLEC7A, IFI30, MARCKS, ATG3, KLHDC3, ASL, PRDX4, CDC42, NID1, EVI2A, ENC1,
FGB, SNAP25, BID, GCLM, CYTIP, MAL, PCSK1, CA2, CTSS, MDK, ID1, TFRC, ORM1, SNX10, THBS1, FIS1, UGT8, SLC35A3, S100P, TMEM165, SV2B, BSG, CD200, NDRG1, DACT1,
MFGE8, MUC4, DNAJC6, VSNL1, SKAP2, LYN, PLEKHF2, PSAP, EEF1A2, LPAR6, MAD2L1, NUSAP1, DCK, NREP, PAK1, PER2, LXN, PSMB3, CARTPT, TSPAN6, AZGP1, WFDC2, TF, PSMA6, NMU,
SLC12A8, CHGB, CNOT8, ETFB, NDRG2, MMP9, INHBA, SERPINA3, NCK1, IFRD2, SCG5, SORD, AGT, SPOCK1, TMEM14B, COX17, BGN, HPRT1, MAF, GCHFR, SQOR, WTAP, CEMIP, SPRED2, IPO13,
LAMB1, COXFA4L2, NT5DC2, MARCKSL1, BCAS1, PCLAF, MOXD1, MRPL42, PLAT, UBE2D3, RNASE2, LITAF, KYNU, HBB, SUMO3, PPA2, CX3CR1, CNPY3, VWA1, S100A9, POLR2I, RNASE6, AP1S1, LYZ, FGG,
CAPZA2, ABHD2, GOLT1B, DEFA4, SMAGP, TPRKB, GTPBP8, TYROBP, RPA3, TMEM131L, FAM216A, LSM5, NRCAM, COXFA4, BIRC5, ABCF1, VCAN, LST1, NID2, LACTB2, MRPS18A, POLR2L, QPCT, ZBTB10, EAPP,
SDC4, COTL1, MANSC1, LEFTY1, TUBA4A, PHLDA2, COL15A1, TNFRSF11B, IGLL1, RTN1, DKK3, TGM2, SELENOW, CSRP1, TSC22D1, WNT5A, MAP7, HTATIP2, ADGRG1, CFI, MPC1, BEX1, LEF1, THY1, TMPO,
RGCC, TMBIM4, MT1E, NR1D2, TMEM38B, CD177, POLB, MED28, RAPGEF5, ACAN, MRPL23, RFC5, FYB1, PPID, LCN2, SERPINA1, SERPINF1, MT1F, SNRPG, APOA2, CD52, VCAM1, CMC2, AQP1, TGFBI,
RGS10, TXNDC9, MRPS12, P3H2, PRDX2, CLEC4A, PNO1, EIF4E, IFNGR1, C1D, IGSF6, ZNF207, SFRP1, CCDC86, CXCL12, CD1E, CDC42EP3, LSM6, PEA15, RRM2, PLAU, KRT19, ITIH2, MT1M, CKS2

Down-regulated or lower (244):
ACADVL, ADGRA3, ADIPOQ, AGAP1, AGR2, AHCYL1, AKAP12, AKT3, ALCAM, ALDH6A1, ANKRD28, ANOS1, ANXA3, AQP3, ARG2, ARGLU1, ARHGAP29, ARID5B, ARMCX2, ARMCX6, ASPH, ATF3, ATP1B1, ATP2B4, BAG3,
BASP1, BCAT1, BCHE, BECN1, BMP6, CAPRIN2, CAVIN2, CBR3, CCL8, CCN1, CCNA1, CCNL2, CD163, CDC16, CDK5RAP3, CEP57, CHRDL1, CIDEC, CLIC5, CNN3, CPA3, CPS1, CRABP2, CRAT, CRELD2,
CSRP2, CX3CL1, CXCL1, CXCL14, CXCL2, CXCL3, CYP1A1, DAXX, DDAH1, DDX17, DEFA5, DMTF1, DPT, ECI2, EDNRB, EFEMP1, EIF3D, ENAH, ERBB2, F13A1, F3, FABP4, FAM234B, FASN, FERMT2,
FEZ2, FHL1, FNBP1, FNBP1L, FOS, FOSB, FSTL1, FUT8, FXR1, FYCO1, GABBR1, GADD45B, GALNT1, GATA2, GBP2, GEM, GNA11, GOLGA8A, GPD1L, GRB7, GSDMB, GSDME, HADHB, HDAC6, HEBP1,
HMGCS1, HMGN3, HOMER1, HSD17B4, HSP90B1, HTRA1, IARS2, ICMT, IFI27, IMPDH2, INPP4B, KBTBD11, KCTD5, KIAA0753, KLK10, KLK11, KLK7, KRT1, LGALS8, LMO4, LRIG1, LRRC17, LUC7L3, MAGED2, MAN1C1,
MAOB, MECOM, MEIS2, MERTK, MICALL1, MID1, MLANA, MMP19, MN1, MNAT1, MPDZ, MST1, MTCL1, MTUS1, MXRA7, NEK9, NFIB, NISCH, NLRP2, NPAS2, NPIPA1, NSG1, OGT, OSBPL10, OXTR,
PAN2, PBX1, PCK1, PCOLCE2, PCSK5, PDE10A, PDE3B, PDE4DIP, PEG10, PELI2, PENK, PFN2, PGAP3, PHGDH, PHKA1, PIK3C2B, PIK3C3, PLAAT3, PLEKHA5, PLIN1, PLTP, PMEL, PNISR, PNMA2, PODXL,
PPARG, PROCR, PRPF4, PRRC2B, PSMD4, RBM34, RBPMS, REG3A, RERE, RFNG, RNMT, RNPS1, RPS4Y1, S100A7, SACS, SCN3A, SDCBP, SETD5, SF3B1, SFN, SLC12A2, SLC5A6, SLC7A8, SLCO1B3, SNX27,
SORL1, SRPX, SRRM2, SST, STAB1, STOM, STXBP1, STXBP2, SULT1E1, SUPV3L1, TAF1D, TERF2IP, TGFBR3, TIMM22, TMC5, TMEM100, TNIK, TNNT1, TOX, TP53BP1, TP53BP2, TPBG, TPM2, TSPAN12, TSPAN8,
TUBB2A, TUT4, TYR, TYRP1, UNC13B, UPF3A, VAT1, VIM, WDR19, WDR45B, WWC1, ZDHHC11, ZFHX4, ZFYVE26, ZNF24, ZNF266, ZNF337, ZNF586, ZSCAN18
